Silenced gene: RFT1
Species: Homo sapiens
Database: CM4AI KOLF21J CRISPRi Gene Perturbation Atlas, Harmonizome

Up-regulated genes (269):
AASS, ACAT1, ACMSD, ACTG2, ADAM21, ADAMTS4, ADM5, AEBP1, AHNAK, AHRR, AJM1, ALS2CL, ALX4, AMER1, ANAPC2, ANKRD61, ANKRD7, ANO4, AOC1, AOC2, ARGFX, ARHGAP27, ARHGAP40, ARHGEF11, ARID5B,
ARRDC4, ATAD3C, ATOH7, ATP1A4, BDP1, BTBD16, BTF3, BTK, C17orf107, C2, C20orf203, CA2, CA9, CAPN9, CARD11, CCDC163, CCDC30, CCL24, CCNI2, CD300A, CD53, CDK16, CDRT15L2, CEL, CELF2,
CELSR3, CEP63, CERS4, CES3, CFAP119, CFHR3, CHRM1, CHRM2, CLIC5, CLRN1, CNFN, CNTN5, CPB2, CPED1, CPNE7, CSAG3, CSPG4, CST7, CYB561D2, DDN, DDT, DELE1, DERA, DGKQ, DMP1,
DNAAF19, DNAH2, DNAI3, DNAJC28, DRC3, DTHD1, E2F6, EMP1, ENPP3, EXOC6, FAAP24, FAM204A, FAM89A, FAU, FBRS, FBXL4, FES, FLRT3, FOXB2, FOXL2, FSD2, FZD9, GAD1, GAL3ST2, GBX1,
GCSAM, GFPT1, GFRA3, GLIPR1L2, GREP1, GUCY2F, GZMM, H2BC13, H3C4, H4C11, HACD3, HAO2, HAPLN1, HEPHL1, HEY1, HHAT, HMGCS2, HPRT1, HSP90B1, HSPA1L, HTR4, IFIT1B, IFT25, IGFL3, INSYN2B,
IRX2, ITGA10, ITPKB, ITPRIPL2, KANK4, KCNA2, KCNE1, KCNK9, KLB, KMO, KYNU, LAT, LGALS7B, LHX5, LMO2, LMX1B, LPO, LRG1, LRRC66, MAB21L3, MAP6, MAP7D2, MAPK15, MATN1, MCHR2,
MFSD11, MIA, MPC1, MPZ, MPZL2, MUC12, MUSTN1, MYBPC1, MYH7B, MYOZ2, NAGS, NCMAP, NLN, NLRC3, NMBR, NOL3, NOTCH4, NPPA, NPY1R, NR1I2, NUP43, NUTM2D, OPRK1, OR2J3, PCDHA11,
PCDHA9, PCDHB4, PCDHGA3, PCDHGA6, PCSK1, PDIA3, PDIA6, PGM5, PHYHIPL, PLA2G4D, PLCZ1, PLD6, PLK1, POM121L2, POU3F2, PPEF2, PPP1R3D, PRKCQ, PRM1, PROC, PROM2, PRPH2, PRR7, PTGER3, RAB1A,
RBM34, RBP5, RELN, REXO5, RGPD5, RHOB, RIBC1, RIMOC1, RIPPLY3, RPL13A, RPL39, RPL7A, RPS23, RPS24, RTP3, SAP25, SAXO4, SCNN1G, SEPTIN4, SH2D7, SH3YL1, SHBG, SHOC2, SIM1, SLC18A1,
SLC47A1, SLC6A20, SLC9A2, SLCO3A1, SLK, SMC3, SNTN, SPAG7, SPATA31H1, SPEF2, SPMIP10, SPMIP5, SPMIP8, STING1, TARM1, TAS2R19, TAS2R5, TEKTIP1, THEM6, TINCR, TMC5, TMEM181, TMEM184A, TNFSF4, TPH1,
TPPP2, TRAPPC8, TRIM29, TRPV6, TSEN54, TSLIG3C, TSSK4, UPK3B, UTS2B, ZAR1L, ZBTB42, ZEB1, ZMYND10, ZNF324, ZNF831, ZNF837, ZNF843, ZNRF3, ZPBP
